Gene list: oxybuprocaine-3996
Species: Homo sapiens
Database: Harmonizome dataset CMAP Signatures of Differentially Expressed Genes for Small Molecules
Set type: small molecule perturbation
Association: gene-small molecule associations by differential expression of gene following small molecule perturbation
Measurement: gene expression by microarray

Increased expression (99):
AAMDC ABCD4 ACSBG1 ADRB1 AIPL1 AKAP5 B4GALT1 BMP7 BRF1 CCDC186 CD200 CD4 CEBPD CFP CLCA2 CLEC4M CNTNAP2 CSF1R DCT DDO DKK3 DNALI1 DST EBF2 FAM30A
FRK FRMD4B FRMD8 FYB1 GABRE GYPB H2AX HGF HHLA1 HSD11B2 IFT27 INKA2 IRX5 ITGB1 KCNJ15 KCNN1 KLHL35 KLRA1P LEFTY2 LILRB3 LLPH LRRC75B MAPK8IP1 MDM2 MEP1B
MIA2 MORC1 MS4A5 MYH11 NOTCH3 NPFFR1 OAZ3 PALM PAOX PCDH1 PEX5L PGAP4 PHC3 PHEX PHF1 PHF2 PIK3IP1 PLVAP PMFBP1 PNPLA3 POU6F1 PRB1 PRDM14 PRDM2 PSD4
PSG9 RASAL2 RASGRF1 RFXAP RNASEH2B RPL10 SAA4 SCGB1A1 SIGLEC6 SIX3 ST8SIA3 STAT4 SYCE1L TNFRSF11B TPP1 TRAPPC9 TRIM31 TRIM48 TRO TSR3 TTLL5 ZFP36L1 ZNF280B ZNF76

Decreased expression (97):
- ABCA3 (ATP binding cassette subfamily A member 3)
- ABCB8 (ATP binding cassette subfamily B member 8)
- AGMAT (agmatinase (putative))
- ANKEF1 (ankyrin repeat and EF-hand domain containing 1)
- ANXA10 (annexin A10)
- ARL15 (ARF like GTPase 15)
- ATAD3A (ATPase family AAA domain containing 3A)
- B3GNT3 (UDP-GlcNAc:betaGal beta-1,3-N-acetylglucosaminyltransferase 3)
- BACH2 (BACH transcriptional regulator 2)
- BFSP1 (beaded filament structural protein 1)
- BMP15 (bone morphogenetic protein 15)
- CADPS2 (calcium dependent secretion activator 2)
- CASZ1 (castor zinc finger 1)
- CCS (copper chaperone for superoxide dismutase)
- CHKB (choline kinase beta)
- CHST11 (carbohydrate sulfotransferase 11)
- CIDEB (cell death inducing DFFA like effector b)
- CLCN5 (Cl-/H+ antiporter 5)
- CLDN15 (claudin 15)
- CLEC2B (C-type lectin domain family 2 member B)
- CLUHP3 (CLUH pseudogene 3)
- CNGB3 (cyclic nucleotide gated channel subunit beta 3)
- CRYBB2P1 (crystallin beta B2 pseudogene 1)
- DDX6 (DEAD-box helicase 6)
- DENND2B (DENN domain containing 2B)
- DKFZP586I1420 (uncharacterized protein DKFZp586I1420)
- DUSP8 (dual specificity phosphatase 8)
- EN2 (engrailed homeobox 2)
- ENO2 (enolase 2)
- ENOX1 (ecto-NOX disulfide-thiol exchanger 1)
- FAT4 (FAT atypical cadherin 4)
- FBXL15 (F-box and leucine rich repeat protein 15)
- FBXL6 (F-box and leucine rich repeat protein 6)
- FGGY (FGGY carbohydrate kinase domain containing)
- GAREM1 (GRB2 associated regulator of MAPK1 subtype 1)
- GMEB1 (glucocorticoid modulatory element binding protein 1)
- GPC3 (glypican 3)
- GPX2 (glutathione peroxidase 2)
- H2AC14 (H2A clustered histone 14)
- H2AJ (H2A.J histone)
- HDAC7 (histone deacetylase 7)
- HOXA1 (homeobox A1)
- IPPK (inositol-pentakisphosphate 2-kinase)
- LMCD1 (LIM and cysteine rich domains 1)
- LOC202181
- LPAR4 (lysophosphatidic acid receptor 4)
- LRFN3 (leucine rich repeat and fibronectin type III domain containing 3)
- LRRK1 (leucine rich repeat kinase 1)
- MBTPS2 (membrane bound transcription factor peptidase, site 2)
- MFSD11 (major facilitator superfamily domain containing 11)
- MOCS3 (molybdenum cofactor synthesis 3)
- MUL1 (mitochondrial E3 ubiquitin protein ligase 1)
- NDUFAF7 (NADH:ubiquinone oxidoreductase complex assembly factor 7)
- NHEJ1 (non-homologous end joining factor 1)
- NPM3 (nucleophosmin/nucleoplasmin 3)
- OR2F1 (olfactory receptor family 2 subfamily F member 1)
- OSR2 (odd-skipped related transciption factor 2)
- PAK3 (p21 (RAC1) activated kinase 3)
- PARD6A (par-6 family cell polarity regulator alpha)
- PDSS2 (decaprenyl diphosphate synthase subunit 2)
- PLD3 (phospholipase D family member 3)
- PLEKHF1 (pleckstrin homology and FYVE domain containing 1)
- PMCHL1 (pro-melanin concentrating hormone like 1 (pseudogene))
- PRR7 (proline rich 7, synaptic)
- PRSS53 (serine protease 53)
- RAD50 (RAD50 double strand break repair protein)
- RAD54L2 (RAD54 like 2)
- RIN1 (Ras and Rab interactor 1)
- RPL23AP32 (ribosomal protein L23a pseudogene 32)
- S100A3 (S100 calcium binding protein A3)
- SLC17A5 (solute carrier family 17 member 5)
- SLC25A13 (solute carrier family 25 member 13)
- SLC26A6 (solute carrier family 26 member 6)
- SLC75A1 (solute carrier family 75 member 1)
- SPEG (striated muscle enriched protein kinase)
- ST3GAL5 (ST3 beta-galactoside alpha-2,3-sialyltransferase 5)
- STARD13 (StAR related lipid transfer domain containing 13)
- TAF15 (TATA-box binding protein associated factor 15)
- TEDC2 (tubulin epsilon and delta complex 2)
- TIMM50 (translocase of inner mitochondrial membrane 50)
- TMEM53 (transmembrane protein 53)
- TNNI3 (troponin I3, cardiac type)
- TRAPPC6A (trafficking protein particle complex subunit 6A)
- TTLL1 (TTL family tubulin polyglutamylase complex subunit L1)
- TXLNG (taxilin gamma)
- UGT8 (UDP glycosyltransferase 8)
- VGLL3 (vestigial like family member 3)
- WDR33 (WD repeat domain 33)
- ZBTB48 (zinc finger and BTB domain containing 48)
- ZNF227 (zinc finger protein 227)
- ZNF276 (zinc finger protein 276)
- ZNF286A (zinc finger protein 286A)
- ZNF34 (zinc finger protein 34)
- ZNF358 (zinc finger protein 358)
- ZNF606 (zinc finger protein 606)
- ZNF702P (zinc finger protein 702, pseudogene)
- ZNF767P (zinc finger family member 767, pseudogene)
